Organism: Mus musculus
Source: Enrichr library HDSigDB Mouse 2021
Set type: gene signatures collected for Huntington's disease research
Resource: https://www.hdinhd.org/

Genes (765):
Aar2, Aasdh, Abcf2, Abhd17c, Abhd8, Abtb1, Acad11, Acad12, Acadsb, Acbd4, Acot11, Acot7, Acox3, Acsl3, Acvr1, Acvr2a, Acyp1, Ada, Adamtsl1, Adamtsl2, Adh5, Adi1, Afap1l2, Aff4, Aftph,
Agbl5, Akirin1, Akr1a1, Akt2, Alas2, Aldh1l2, Alg10, Alg14, Amelx, Amfr, Amigo1, Angel1, Angel2, Angpt1, Ankdd1b, Ankmy2, Ankrd23, Ankrd27, Ankrd34a, Ankrd44, Ap1ar, Apbb3, Apod, Apoe, Arfgap2,
Arhgef10, Arhgef10l, As3mt, Ass1, Atat1, Atg16l1, Atg4d, Atp13a5, Atpsckmt, Atxn7l3, Avil, Axin1, Bbof1, Bcl10, Bicd2, Bloc1s4, Bloc1s6, Bmp3, Bnip3, Bphl, Bpnt1, Btg1, Bzw2, C2cd2, Cables2,
Calm1, Calm3, Camk1, Camk2g, Cant1, Capn7, Capza2, Capzb, Casp12, Casr, Cat, Cbfb, Ccm2, Ccnd3, Cd46, Cd82, Cdc27, Cdc37l1, Cdh1, Cdip1, Cdk19, Cdkl3, Cdkn1b, Cdkn2c, Cdnf,
Cds1, Celf2, Cep20, Cep78, Cep85, Cept1, Cfhr4, Chac1, Chm, Chmp2b, Chn2, Chrna4, Chrna7, Chrnd, Chst11, Cish, Cited4, Cldn1, Cldn19, Cldnd1, Clu, Cmc2, Cmtm6, Coq10b, Coro2b,
Cpeb1, Cpne3, Cpped1, Cpsf4, Crcp, Crebl2, Crim1, Crmp1, Crot, Crtc2, Csde1, Cst6, Ctr9, Cxcl16, Cyb5d2, Cyb5rl, Cyp20a1, Cyp7b1, Cyth1, Dact2, Daglb, Dars2, Dbt, Dcaf12, Dcaf5,
Dcaf7, Dclre1a, Dcun1d2, Ddb2, Ddx31, Ddx3y, Dglucy, Dhcr7, Dhdh, Dipk1b, Dkc1, Dkk3, Dlg4, Dnajb2, Dnal4, Dnase1, Dpp8, Dpp9, Dtd1, Dus4l, Dusp3, Dusp8, Dyrk2, Eed, Eef1akmt2,
Eepd1, Eif2s1, Eif4ebp2, Elovl5, Enox2, Enpp5, Entpd6, Epc2, Ephb6, Epm2a, Epn2, Ergic2, Erlin1, Evc, Exoc2, Exoc3l4, Ext2, F3, Faf1, Faf2, Fam107b, Fam131c, Fam13b, Fam174c, Fam234b,
Fam241b, Fam50a, Fam78a, Fam78b, Fbln5, Fbxl14, Fbxl15, Fbxl5, Fbxo21, Fbxw5, Fech, Fez2, Fgfrl1, Fgl2, Fhl2, Fhod1, Fignl1, Flot1, Flvcr2, Flywch1, Fmo5, Fndc5, Fnta, Folh1, Folr1,
Foxd1, Foxo4, Fpgt, Frmd4b, Frmd5, Fstl3, Fundc1, G6pc3, Gabpb1, Gabrg1, Galnt17, Ganc, Gbp11, Gdpd1, Gdpd5, Gfod2, Gfpt2, Ggh, Gjb1, Glod4, Gna12, Gnai1, Gnl3l, Golga5, Gorasp1,
Gosr2, Gp1ba, Gpcpd1, Gpd2, Gpr146, Gprc5c, Gpt2, Gpx3, Gramd4, Grem2, Grina, Grk5, Gsr, Gstcd, Gstm2, Gtf2ird1, Gulp1, Hacd3, Hadhb, Has1, Hbp1, Hdac10, Hdac11, Hdac8, Heca,
Hgsnat, Hif1an, Hip1r, Hnrnpab, Homer1, Hoxa10, Hoxa11, Hoxc10, Hoxc11, Hoxc9, Hoxd10, Hsdl1, Hsdl2, Hsp90aa1, Hspa8, Htra1, Htra4, Iah1, Id4, Ids, Ifngr2, Ift25, Igf1, Igfbp3, Igfbp5,
Ikzf4, Il33, Il6st, Ino80c, Inpp5a, Insig1, Insig2, Insyn2b, Ippk, Irs1, Iscu, Isoc1, Itch, Itga7, Itgb5, Itm2c, Itprid2, Junb, Kansl1l, Kat2b, Katna1, Kbtbd4, Kcna2, Kcna6, Kcnab1,
Kcnf1, Kcnj3, Kcnq4, Kcnt2, Kcnu1, Kctd10, Kctd6, Khk, Kif2a, Kifap3, Klc2, Klhl36, Klhl8, Kpna1, Kpna3, Krtdap, L2hgdh, L3hypdh, Lamb3, Lamp2, Laptm4b, Lbr, Lgals8, Lgr4, Lgr6,
Limd1, Lingo3, Lins1, Lmo4, Lnx1, Lonrf1, Lpcat2, Lpin1, Lrrc20, Lrrc24, Lsm14a, Lsr, Lta4h, Ltbp3, Lzts1, Lzts3, Mafb, Maged2, Magoh, Maoa, Maob, Mapda, Mapk14, Mapk3, Mapkap1,
Mapkapk5, Marchf4, Marchf7, Mark2, Mb21d2, Mbnl1, Mcam, Mchr1, Mdm2, Me1, Me2, Mecr, Med20, Mef2a, Mex3c, Mgll, Mgst1, Mier2, Mindy1, Mios, Mkks, Mlh3, Mllt1, Mmd, Mmp9,
Mob1a, Mob2, Mogs, Mon1b, Mrnip, Msr1, Msrb1, Mtap, Mtarc2, Mtcl1, Mtmr6, Mtpn, Mtrr, Mtss2, Mvb12b, Myh6, Myl2, Mylk3, Naa16, Nacc2, Nae1, Narf, Nbn, Ndel1, Ndrg1,
Ndrg3, Necap2, Nedd9, Nek7, Nfam1, Ngly1, Nhsl1, Nipa1, Nkain1, Nmd3, Nol10, Nostrin, Npepl1, Nphp4, Nqo1, Nr1h2, Nr4a2, Nrtn, Nsg1, Nsun3, Ntng1, Nudt6, Nup133, Ociad2, Odc1,
Odr4, Ogn, Optn, Orc2, Orc3, Ostf1, Oxnad1, Paip2b, Paqr3, Pbx2, Pcbp4, Pcdhb7, Pcmtd1, Pcyox1, Pde4b, Pdlim7, Pdrg1, Peli3, Penk, Pfkfb3, Pggt1b, Phf19, Phf20l1, Phf21a, Pi16,
Pigc, Pink1, Pip5k1b, Pithd1, Pkdcc, Pkn2, Pla2g6, Pla2g7, Plek, Plekhb2, Plgrkt, Plin5, Plpp3, Plscr4, Pmepa1, Pnrc1, Poli, Polk, Polr2m, Pomk, Pou6f1, Ppm1n, Ppp1cb, Ppp1r3c, Ppp2r2a,
Ppp2r5b, Prdm4, Prelid3b, Prkab1, Prkab2, Prkag1, Prkag2, Prkar2a, Prkcd, Prmt3, Prrg3, Prrt1, Psap, Psca, Pskh1, Psmc6, Pspc1, Ptk2, Ptpa, Ptprz1, Pyroxd1, Rab10, Rab12, Rab23, Rab30,
Rab42, Rab6a, Rabgap1l, Rabgef1, Rac1, Racgap1, Rap1gds1, Rarb, Rassf5, Rbak, Rbck1, Rbfox1, Rbl2, Rcan1, Rcn3, Relch, Relt, Retreg3, Retsat, Rfc3, Rfesd, Rhbdd1, Rhoj, Riok3, Ripor2,
Rnf11, Rnf130, Rnf168, Rnf214, Rnf225, Rock2, Rprd1b, Rsrc1, Rtkn, Rufy3, Rxra, Rxrg, Sac3d1, Sack1d, Samd1, Saraf, Sav1, Sc5d, Scamp4, Sclt1, Scn1b, Scrn3, Scube1, Sec22b, Sec23b,
Selenot, Sema4d, Sephs2, Septin10, Septin7, Serinc3, Serinc4, Serpine2, Sfrp5, Sgpp1, Sgsm2, Sh3bp5, Shld2, Sigirr, Sir2l1, Slc15a4, Slc16a7, Slc19a1, Slc22a5, Slc25a36, Slc25a39, Slc25a51, Slc26a6, Slc27a1, Slc2a9,
Slc30a4, Slc35a2, Slc35a3, Slc35f1, Slc39a13, Slc40a1, Slc44a2, Slc68a1, Slc6a13, Slc7a5, Slc9a2, Slc9d1, Smad2, Smad3, Smarcd3, Smc4, Smg5, Smim12, Smndc1, Smox, Smurf2, Smyd5, Snrnp25, Snx3, Snx5,
Sort1, Sostdc1, Sox4, Sp3, Spred3, Srebf1, Srebf2, Ssr1, Ssr3, Ssx2ip, St3gal2, Stab2, Stk39, Stmn2, Stom, Strap, Strbp, Stxbp3, Sub1, Sun2, Susd6, Sv2a, Syt3, Tab2, Taco1,
Taf12, Taldo1, Tamm41, Tasp1, Tatdn2, Tbc1d17, Tbc1d22a, Tbc1d32, Tbp, Tdrkh, Tecr, Tfb2m, Tfcp2, Them6, Tiam1, Tifa, Timm22, Tiparp, Tm4sf1, Tmcc2, Tmem100, Tmem106c, Tmem109, Tmem127, Tmem135,
Tmem143, Tmem185a, Tmem192, Tmem209, Tmem237, Tmem253, Tmem267, Tmem268, Tmem41b, Tmem44, Tmem51, Tmem63b, Tmem64, Tmem86a, Tmem87a, Tmprss13, Tmtc4, Tmub1, Tnfaip1, Tnfaip2, Tnfaip8, Tnip1, Tnnt1, Top1, Tor1b,
Tpm1, Tpm3, Tppp, Tpx2, Traf2, Trap1, Trappc5, Trappc6b, Tsks, Tsnax, Tspan14, Ttll11, Ttyh3, Twf1, Txnrd1, Uba3, Ubac2, Ubap1, Ube2e3, Ube2g2, Ubl3, Ubl4a, Ubtd2, Ubxn2a, Uckl1,
Ugdh, Uhrf2, Unc119, Urgcp, Usf1, Usp21, Usp25, Vamp1, Vapa, Vasp, Vbp1, Vma22, Vps36, Vps54, Vps72, Vrk3, Vti1a, Vwa1, Wapl, Wdr41, Wdr48, Wfikkn2, Wnt9a, Xrcc2, Xrcc5,
Yipf4, Zbtb33, Zbtb4, Zbtb7b, Zbtb8os, Zcchc17, Zcchc9, Zcwpw1, Zdhhc18, Zfand2a, Zfand3, Zfyve1, Zhx1, Zmym2, Zranb3

Set: Genes Down-Regulated In Expression In Quadriceps Muscle Of 16 Wk Mbnl1 KO Myotonic Dystrophy Mice GSE39911
Study: GSE39911
